Organism: Homo sapiens
Source: Enrichr library LINCS L1000 Chem Pert
Set type: genes differentially expressed after treatment with a drug or compound
Resource: https://clue.io/

Up-regulated or higher (17):
- ABHD2 (abhydrolase domain containing 2, acylglycerol lipase)
- ADRA1A (adrenoceptor alpha 1A)
- ALDOB (aldolase, fructose-bisphosphate B)
- CDHR1 (cadherin related family member 1)
- CEP97 (centrosomal protein 97)
- DICER1 (dicer 1, ribonuclease III)
- FN1 (fibronectin 1)
- GJB5 (gap junction protein beta 5)
- HEBP1 (heme binding protein 1)
- HLTF (helicase like transcription factor)
- HOMER2 (homer scaffold protein 2)
- HSP90B1 (heat shock protein 90 beta family member 1)
- IL16 (interleukin 16)
- MELK (maternal embryonic leucine zipper kinase)
- PTK2B (protein tyrosine kinase 2 beta)
- VPS26C (VPS26 endosomal protein sorting factor C)
- ZNF586 (zinc finger protein 586)

Down-regulated or lower (14):
- ZNF787 (zinc finger protein 787)
- ABCF2 (ATP binding cassette subfamily F member 2)
- ARID5B (AT-rich interaction domain 5B)
- ZNHIT3 (zinc finger HIT-type containing 3)
- TJP1 (tight junction protein 1)
- HDGFL3 (HDGF like 3)
- IGF1R (insulin like growth factor 1 receptor)
- HAX1 (HCLS1 associated protein X-1)
- PPID (peptidylprolyl isomerase D)
- ARHGAP33 (Rho GTPase activating protein 33)
- CAPN10 (calpain 10)
- NPY (neuropeptide Y)
- CD320 (CD320 molecule)
- HBB (hemoglobin subunit beta)

Gene set: CPC005 PC3 6H-ca-074-me-10.0
